# Docetaxel_NCI-H1792

Organism: Homo sapiens
Source: Harmonizome dataset Tahoe Therapeutics Tahoe 100M Perturbation Atlas
Set type: drug perturbation
Association: gene-drug perturbation associations by differential expression of gene following drug perturbation
Measurement: gene expression by RNA-seq

Docetaxel perturbation in NCI-H1792 cell line (Tahoe Therapeutics)

Increased expression (100):
SMAD3, SOD2, GRB10, NAV2, HIVEP2, ABTB2, NHS, DCBLD2, ITGA2, RUNX1, PCBP2, NR3C1, KDM2A, LHFPL2, NFAT5, PPFIBP1, HMGA2, EEF2, KSR1, IRAK2, ZEB2, LOXL2, JARID2, CEP250, HIPK2,
AKAP12, SIK3, SHB, TRIO, OPTN, HNRNPA2B1, DUSP16, UBA6, FTH1, WLS, SAMD9, FAM13A, ZNF638, UBE2E1, VEGFC, PARP8, HDAC9, APLP2, PFKP, SLC6A6, TUBB, ITPR2, SPTBN1, ELL2, RAB8B,
APP, SIPA1L1, CA12, TGM2, RUNX2, FMNL2, KDM7A, IL1R1, MAP2K1, BIRC3, RHCG, ATP2B4, UBE2E2, HSP90AB1, KYNU, ABCA1, FBXL13, HUWE1, AMPD3, ARHGEF12, MX1, PPP1R15A, EIF2AK2, MYO1B, NEDD4L,
GPRC5A, GALNT18, RNF213, CRIM1, PTPRM, LGALS12, SLTM, PFKFB3, BNIP3L, EXT1, FHIT, ECE1, SF3B1, IFIT1, HNRNPA1, MAP4K4, GBE1, GLS2, LPP, ARHGAP26, PARP14, BACE2, KMT2C, CTNNBL1, PIAS2

Decreased expression (100):
PDE4D, TMSB10, GAPDH, VIM, CD55, PTMA, DPYD, TFPI2, S100A6, FN1, SCD, SERPINE2, TM4SF1, WSB1, SEMA3A, TPT1, PTPN12, GPC6, NRG1, AHNAK, USP34, RPL35A, RAB1A, TMEM263, RPS24,
RPS21, TIMP3, TMTC1, EIF1, EGR1, MTSS1, MAML3, ZMYND8, ARHGAP5, RPLP2, CAMK1D, TAS2R14, S100A10, RASSF8, FTL, RAP1B, CYP1B1, RPL34, ADAMTS6, LOX, RPLP1, ZFP36L1, IER3, OSMR, CP,
HSPA5, ANK3, NUMB, GNB1, TMSB4X, SERPINB6, IQGAP1, MECOM, NAP1L1, PCNX4, ATP1B1, TIMP1, TMEM165, RPS19, CACNA2D1, RPL31, ASPH, PTGS2, DLG1, RPL37A, MARCKS, CSGALNACT1, POTEF, ANKRD28, IL1B,
RPS25, TTC3, FAM20C, CUX1, ANTXR2, H1-0, RPL32, RPS8, BTG1, PRSS23, SEC31A, THBD, ASH1L, VCL, ENO2, NLK, PCNX1, ANXA2, VRK2, BMAL2, RHOBTB3, PDGFA, KHDRBS1, PITPNC1, ITGB3
